CPC002 PC3 24H-sb 431542-10.0
Homo sapiens, Enrichr library LINCS L1000 Chem Pert

Set type: genes differentially expressed after treatment with a drug or compound
Resource: https://clue.io/

Up-regulated or higher (15):
- ARID4B (AT-rich interaction domain 4B)
- ALDH9A1 (aldehyde dehydrogenase 9 family member A1)
- AHNAK (AHNAK nucleoprotein)
- RFX5 (regulatory factor X5)
- GAS2 (growth arrest specific 2)
- CLEC1B (C-type lectin domain family 1 member B)
- ALDOA (aldolase, fructose-bisphosphate A)
- HAVCR1 (hepatitis A virus cellular receptor 1)
- AURKA (aurora kinase A)
- GRN (granulin precursor)
- GHR (growth hormone receptor)
- HLF (HLF transcription factor, PAR bZIP family member)
- OGT (O-linked N-acetylglucosamine (GlcNAc) transferase)
- TRAPPC3 (trafficking protein particle complex subunit 3)
- ITCH (itchy E3 ubiquitin protein ligase)

Down-regulated or lower (22):
CEP85, H2BC8, BCAT2, CDKN2D, ZZZ3, ZNF93, ZZEF1, CEP68, ADCK2, COL16A1, CLU, ZYX, PUF60, NRP1, ZNF839, IFNGR1, PLK1, AKT1, ZNRF4, POLR1HASP, AOX1, MIA2
